# Lonafarnib_A-172

Organism: Homo sapiens
Source: Harmonizome dataset Tahoe Therapeutics Tahoe 100M Perturbation Atlas
Set type: drug perturbation
Association: gene-drug perturbation associations by differential expression of gene following drug perturbation
Measurement: gene expression by RNA-seq

Lonafarnib perturbation in A-172 cell line (Tahoe Therapeutics)

Increased expression (100):
AHNAK PODXL DCBLD2 TRIO KCNMA1 CDH13 NAV1 CD44 SLC39A11 ABCA1 FLNB PALM2AKAP2 COL5A1 RUNX1 FSTL1 NDRG1 CANX THBS2 SPTBN1 ABL2 HDAC9 KCNQ5 MAP1B SPARC ANXA2
EGFR FLNA DST SIPA1L3 HS3ST3A1 ELL2 AHNAK2 PBX3 ITGA3 AKAP12 ADAMTS6 SEPTIN9 PTPN14 ANKRD11 EFNA5 BHLHE40 HSPA5 AGAP1 CACNA2D3 GLIS3 DPYSL2 MACF1 PLOD2 ASPH SERPINE1
NAV2 APP DLG1 RHOBTB3 PRELID2 CRIM1 ATP2B4 LOXL2 GBE1 RPS6KA2 BACE2 MYOF TPM3 PRRC2C SMYD3 FBXL7 LRRFIP1 TEAD1 ARHGEF10 MYH9 ERRFI1 TMSB4X KLF7 FNDC3B FNIP1
MB21D2 HSP90AB1 LAMC1 DOCK5 HIVEP3 CAPN2 CSTB HIVEP2 OR51B5 EIF4G2 COL3A1 OGA ZNF217 DCLK2 RABGEF1 UAP1 ITGA2 DIP2C PLEC ANO6 TENM3 SRRM2 PRKAG2 TRAM2 IQGAP1

Decreased expression (100):
TMSB10, MT2A, IGFBP3, FTL, IFIT3, ZFP36L1, IFIT2, FBN1, ZC3HAV1, COL1A2, B2M, IFITM3, IFITM1, SOD2, PTMA, RSAD2, HILPDA, HSPB1, IFIH1, WTAP, RPS6, SCD, MX2, TIMP2, UBC,
HSP90AA1, NAMPT, MARCKS, SAMD9, OASL, LPCAT2, WARS1, IER3, SERPINE2, CCL5, ISG15, S100A9, S100A6, RPL35A, PPDPF, TAGLN2, RIGI, DIRAS3, ADM, PNRC1, PSMA7, RPLP2, ARL15, IFI44, LGALS1,
TPM1, RPS19, FTH1, NFKBIA, FN1, FHIP1A, SH3BGRL3, MYADM, ITM2B, HERC5, LY6E, POTEF, CLU, IL32, COL6A1, PSD3, CD55, TAPBP, ABI3BP, CNNM2, ENO2, KDM6A, GNAS, HMGA1, SLC22A4,
NUPR1, TUBB2A, FAM162A, TNIP1, DDIT3, FADS2, ARL4C, IFI6, PMAIP1, TMOD1, DDX60, RPL36, SKIC3, HMGB1, LGALS3BP, PABPN1, NFKB1, TIMP1, LUC7L3, CST3, IRF1, NFIX, DPYSL3, ECM1, RPLP1
